# BRD-K70792160_Akt inhibitor X_HA1E_24.0_h_24.0_um

Organism: Homo sapiens
Source: Harmonizome dataset LINCS L1000 CMAP Signatures of Differentially Expressed Genes for Small Molecules
Set type: small molecule perturbation
Association: gene-small molecule associations by differential expression of gene following small molecule perturbation
Measurement: gene expression by L1000 assay

Increased expression (51):
RGCC, SLC25A1, CRYBG1, MSMO1, SPP1, TMEM97, VAT1, GLRX, NGRN, PPL, USP18, ELOVL6, FDPS, IDH1, SREBF2, EBP, FABP4, HMGCR, DHCR24, GPX4, ACAT2, SCNN1A, DUSP4, SQSTM1, SQLE,
GRN, LSS, SC5D, MKNK1, IFIT1, SCD, NT5E, CYP51A1, HMGCS1, IDI1, CD9, INSIG1, FDFT1, FADS1, TM7SF2, DHCR7, GUSB, FADS2, LDLR, ECM1, HSD17B7, MMP2, S100A8, CLEC2B, CDKN1A,
FCGRT

Decreased expression (31):
- DHRS2 (dehydrogenase/reductase 2)
- ADD3 (adducin 3)
- SLC39A14 (solute carrier family 39 member 14)
- NFKBIA (NFKB inhibitor alpha)
- OLFM4 (olfactomedin 4)
- HOMER2 (homer scaffold protein 2)
- CRISPLD2 (cysteine rich secretory protein LCCL domain containing 2)
- SRPX (sushi repeat containing protein X-linked)
- DMD (dystrophin)
- ADAM12 (ADAM metallopeptidase domain 12)
- GLIPR1 (GLI pathogenesis related 1)
- NID2 (nidogen 2)
- NUP98 (nucleoporin 98 and 96 precursor)
- CCND2 (cyclin D2)
- SLC26A3 (solute carrier family 26 member 3)
- RPL27A (ribosomal protein L27a)
- AMFR (autocrine motility factor receptor)
- 1060P11.3
- IGFBP3 (insulin like growth factor binding protein 3)
- NIBAN1 (niban apoptosis regulator 1)
- TPM1 (tropomyosin 1)
- CFLAR (CASP8 and FADD like apoptosis regulator)
- RPS11 (ribosomal protein S11)
- CELF2 (CUGBP Elav-like family member 2)
- KLC1 (kinesin light chain 1)
- HPRT1 (hypoxanthine phosphoribosyltransferase 1)
- UCK2 (uridine-cytidine kinase 2)
- ASNS (asparagine synthetase (glutamine-hydrolyzing))
- CCL2 (C-C motif chemokine ligand 2)
- CRYAB (crystallin alpha B)
- TNFAIP3 (TNF alpha induced protein 3)
